Gene set: GSE119978,GSE180930 6 V 4 CISPLATIN HUMAN
Species: Homo sapiens
Database: Enrichr library RummaGEO DrugPerturbations 2025
Study: GSE119978, GSE180930
Set type: genes differentially expressed after treatment with a drug or compound
Resource: https://rummageo.com/

Up-regulated or higher (1227):
A2ML1, A4GALT, AACS, AARD, AASDHPPT, ABCA8, ABT1, ACAD10, ACOXL, ACP5, ACTR3C, ACVR2A, ADH5, ADIRF, ADRB2, ADRM1, AGBL5, AIF1L, AIM2, AIRIM, AK2, ALDH1A3, ALDH1L1, ALDOC, AMPD3,
AMPH, ANAPC11, ANGEL1, ANKRD37, ANKRD45, ANKRD54, ANXA5, AP2M1, AP2S1, AP4M1, APEH, APEX2, APOBEC3A_B, APOBEC3B, APOE, APOL3, APOL6, APRT, ARHGAP1, ARHGDIB, ARHGEF19, ARHGEF35, ARHGEF7, ARID5A, ARL10,
ARL14EPL, ARL4D, ARLN, ARPC1B, ARPC5L, ARPP19, ARRDC3, ARRDC4, ASB16, ASB6, ASF1B, ATAD3A, ATAD3B, ATF3, ATL1, ATOSA, ATOX1, ATP1B4, ATP5F1E, ATP5IF1, ATP5ME, ATP5MF, ATP5MG, ATP5MK, ATP5PD,
ATP6V0B, ATP6V0C, ATP6V1F, ATP6V1G1, ATRAID, AUP1, AURKAIP1, B2M, B3GALNT1, B3GALT1, B4GALT3, BATF2, BBLN, BCAM, BCL2L11, BCL7C, BIRC5, BMP2, BOLA2B, BORCS8, BRAT1, BRD2, BRK1, BRMS1L, BSDC1,
BSPRY, BST2, BTBD19, BTF3L4, BUB3, BYSL, C11orf52, C11orf68, C12orf57, C16orf89, C19orf25, C19orf33, C19orf53, C1orf116, C1orf122, C1orf50, C21orf91, C2orf92, C8orf76, CABYR, CADPS, CALM2, CALM3, CALN1, CAMK2A,
CAMLG, CAPZA2, CARD16, CARD18, CASP3, CASP4, CAVIN3, CBX4, CCAR2, CCDC127, CCDC137, CCDC158, CCDC18, CCDC200, CCDC27, CCDC32, CCDC69, CCL24, CCL26, CCN3, CCNB1IP1, CCNE2, CCNG2, CD163L1, CD274,
CD276, CD2BP2, CD33, CD40, CD83, CDA, CDC20, CDC42EP3, CDC50B, CDCA5, CDH15, CDHR4, CDIP1, CDK16, CDK2AP2, CDK9, CDKN2A, CDKN2B, CEBPD, CENPK, CENPU, CENPX, CERCAM, CFAP20DC, CFAP74,
CFAP97D1, CFHR1, CGB1, CHCHD2, CHCHD7, CHI3L1, CHMP1B, CHMP4B, CHPF, CHST2, CIAO2B, CIDEB, CITED2, CKB, CKLF, CKS1B, CKS2, CLDN10, CLDN4, CLDN7, CLEC7A, CLIC1, CLTA, CLTB, CMC2,
CMTM7, CNKSR1, CNRIP1, COA4, COG4, COMMD5, COMMD6, COMT, COPE, COPS2, COPS7B, COPS8, COPS9, CORO1A, COX14, COX4I1, COX6A1, COX6B2, COX7A2, COX7A2L, COX8A, COXFA4, CPT1C, CRABP2, CRIP2,
CSAG1, CSAG2, CSAG3, CSF2RA, CSK, CSNK1D, CSNK2B, CSRNP2, CST3, CSTB, CTC1, CTHRC1, CTNNBIP1, CTU1, CUTA, CWC15, CXCL8, CXorf38, CXXC5, CYB5D2, CYB5R5, CYP2C9, CYP2E1, DAPK2, DAPP1,
DBI, DBR1, DCAF4L1, DCN, DCTD, DCTPP1, DCX, DCXR, DEAF1, DENND2D, DGCR6L, DGUOK, DHRS2, DISP2, DLX3, DMKN, DNAAF6, DNAH9, DNAJA4, DNAJC14, DNAJC15, DNAJC17, DNLZ, DNPEP, DNTTIP1,
DOHH, DPF2, DPM3, DRAP1, DRC9, DSG3, DUSP10, DUSP2, DUSP6, DVL3, DYNLL1, DYNLL2, DYNLRB1, DYNLT3, DYRK1A, EDF1, EEF1AKMT4, EFCAB12, EFHD2, EFNB2, EIF3I, EIF4A3, EIF4E1B, EIF5, ELF3,
ELL2, ELOA, ELOB, ELOC, ELP6, EMC4, EMC8, EMD, EME2, EMP1, ENPP4, EPCAM, EPG5, EPGN, EPN3, EPS8L1, ERCC2, ERG28, ERVK3-1, ERVMER34-1, ESRP1, ETS1, EVA1A, EXOC7, EXOSC4,
EYA1, EYS, F11R, F12, FAH, FAM110A, FAM133A, FAM174C, FAM221A, FAM3C, FAM43A, FAM53C, FAM89B, FASTKD4, FAU, FBP1, FBXL13, FBXL3, FBXL6, FBXL8, FBXW5, FCGR2A, FCHSD1, FERMT1, FGF22,
FKBP2, FLT3LG, FMC1-LUC7L2, FMO3, FMR1NB, FNTA, FOSB, FOSL1, FOXN3, FOXR2, FPR1, FRRS1L, FSCN1, FSCN3, FSIP2, FURIN, FUT8, FUT9, FXYD3, FXYD5, GABRD, GADD45B, GAGE1, GAGE12F, GAGE12J,
GAGE13, GASK1A, GBA3, GBP1, GCC1, GEMIN6, GFUS, GHR, GID8, GIMAP2, GLO1, GLUL, GNAI2, GNE, GNL1, GNPTG, GPANK1, GPN1, GPNMB, GPR119, GPR3, GPR82, GPRC5A, GPX1, GPX3,
GPX4, GRB7, GRHL2, GRK2, GRPEL1, GSTP1, GSTT1, GTF2B, GTF2H2, GTSF1, GUCA1ANB-GUCA1A, GUK1, GUSB, H2AC19, H2AX, H2AZ1, H2BC26, H3-7, H4C15, HACD4, HAP1, HBEGF, HCAR1, HDAC5, HDAC9,
HEATR5A, HECA, HELZ2, HENMT1, HES2, HINFP, HINT3, HLA-A, HLA-B, HLA-C, HLA-E, HMGB2, HNMT, HPCA, HRNR, HS3ST1, HSBP1, HSPA2, HSPA4, HSPB1, HTR3B, HYDIN, HYI, HYPK, IDO2,
IER5, IFI16, IFI27, IFI27L2, IFI30, IFI44, IFI44L, IFIT1, IFITM10, IFITM3, IFT25, IGFBP6, IL19, IL31RA, IL7R, ILF2, IMMP1L, IMPDH2, IQANK1, IQCF1, IQCN, IRF1, IRF3, IRF6, IRF9,
ISG15, ITGAL, ITM2C, IVD, JMJD7-PLA2G4B, JPH1, KCNJ11, KCNMB4, KCTD12, KCTD5, KDM6B, KIAA1143, KIAA1210, KIF5C, KIF6, KLHL35, KLK10, KLK2, KLK6, KRT19, KRTCAP2, KRTCAP3, LAD1, LAMB3, LAMP3,
LAMTOR4, LAX1, LETMD1, LGALS1, LGALS3, LGALS3BP, LHX6, LIG4, LIMK2, LIMS4, LIN28A, LIPC, LLGL1, LMAN2, LMNTD1, LOC102724023, LOC112694756, LRATD1, LRG1, LRP11, LRRC3, LRRC36, LRRC41, LRRC43, LRTM3,
LSM2, LSM3, LSMEM2, LSP1, LSR, LTBR, LY6E, LY6G5B, LY6K, LYAR, LYPD3, LYPD5, LYSET, LYZ, MAB21L4, MAD2L1, MAEL, MAFB, MAGEA12, MAGEA2, MAGEA2B, MAGEA3, MAGEA6, MAGEA8, MAGOHB,
MAL2, MANSC1, MAP1LC3B, MAP3K11, MAP7D2, MAPK13, MAPRE2, MARCHF9, MARCKSL1, MBD1, MBNL3, MBOAT2, MDFI, MDK, MEA1, MECOM, MED12, MED28, MED30, MEPCE, METRNL, METTL26, MEX3A, MILR1, MLF1,
MNMIP1, MOB3A, MOGAT2, MORN3, MPP3, MPZL2, MROH1, MRPL11, MRPL12, MRPL13, MRPL21, MRPL37, MRPL41, MRPL49, MRPL52, MRPL57, MRPL58, MRPS18A, MRPS18C, MRPS21, MRPS24, MRTO4, MT1E, MT1F, MT1X,
MT2A, MTAP, MTCH1, MTFR1L, MTNR1A, MTURN, MTX3, MUTYH, MXD1, MXD4, MXRA7, MYL12A, MYL12B, MYL6, MYL6B, MYL9, MYLIP, MZT1, MZT2A, MZT2B, NAA38, NAIP, NAPRT, NCAPG, NDRG2,
NDUFA13, NDUFA2, NDUFA3, NDUFA6, NDUFA7, NDUFAF3, NDUFAF8, NDUFB1, NDUFB11, NDUFB2, NDUFB7, NDUFB9, NDUFC1, NDUFS6, NEDD8, NELFA, NELFE, NES, NFATC4, NFKBIA, NFKBIZ, NFRKB, NGRN, NHERF1, NHERF2,
NICOL1, NIPAL1, NKAPD1, NKX1-2, NKX2-1, NLRP1, NLRP10, NME2, NMU, NOP10, NOSIP, NOTCH2NLB, NOTCH2NLR, NPC2, NR2C2, NR4A2, NRDE2, NRIP3, NRXN2, NSUN7, NT5DC4, NUDT12, NUDT14, NUGGC, NXF1,
NXF2, NXF2B, NXT1, OASL, OCIAD2, OLFML2A, OR2AT4, OR2B11, OR2I1, OR51B5, OSER1, OST4, OTUB1, OTUD7B, OVOL1, OXR1, PABIR3, PAEP, PAGE5, PAM16, PARK7, PARP10, PARP16, PARP8, PCDH1,
PCGF3, PCSK1N, PDLIM4, PDLIM7, PDRG1, PDXP, PEA15, PELI1, PEX26, PGF, PGM2, PHLDA2, PHPT1, PIF1, PIGA, PIGU, PIK3R3, PITHD1, PKIA, PLA2G4E, PLCG2, PLEKHD1, PMAIP1, PMF1-BGLAP, PML,
POLD2, POLE3, POLE4, POLG2, POLR1D, POLR2F, POLR2G, POLR2H, POLR2J, POLR2J3, POLR2K, POMK, POP7, POU4F1, PPARA, PPCDC, PPDPF, PPIB, PPIL3, PPM1D, PPP1R14B, PPP1R15A, PPP1R2, PPP1R9B, PPP2R1A,
PPY, PRDM15, PRDX2, PRDX5, PREX2, PRMT6, PROM2, PRPF38A, PRPF4, PRR20G, PRR23A, PRR27, PRR29, PRR3, PRR7, PRRG4, PRSS53, PSMA6, PSMB3, PSMB4, PSMB5, PSMB8, PSMD2, PSME1, PSME2,
PSMG2, PTBP2, PTGES2, PTK6, PTPRB, PTTG1, PUF60, RAB19, RAB25, RAB27A, RAB33B, RAB4B, RABL2B, RAC2, RADX, RAPGEF3, RARG, RASGRP3, RBIS, RBM15B, RBM8A, RBX1, RELN, RELT, RETREG1,
RGL2, RHBDD2, RHOC, RHOD, RHOF, RILPL1, RIMS2, RINL, RIPPLY3, RLIG1, RNASE1, RNASE7, RNASEH2C, RND2, RND3, RNF114, RNF181, RNF212, RNF223, RNF31, ROMO1, RPL12, RPL17-C18orf32, RPL18, RPL22,
RPL26, RPL27, RPL29, RPL30, RPL32, RPL34, RPL35, RPL35A, RPL36, RPL36A, RPL37, RPL37A, RPL38, RPL39, RPL39L, RPL41, RPL9, RPLP0, RPLP1, RPLP2, RPP21, RPS10, RPS10-NUDT3, RPS11, RPS12,
RPS13, RPS15, RPS16, RPS17, RPS18, RPS2, RPS20, RPS21, RPS25, RPS27, RPS29, RPS3A, RPS5, RPS7, RPS9, RRAD, RRP9, RSPH10B2, RSRP1, RTKN2, RUSC1, RUVBL2, RWDD2B, S100A10, S100A11,
S100A13, S100A14, S100A2, S100A6, S100A9, S100P, S100PBP, SACK1A, SAMD9, SAP18, SBF1, SBF2, SCAF1, SCAND1, SCAND3, SCARF1, SCD5, SCEL, SCIMP, SCNN1A, SDC2, SDC4, SDCBP, SDF2, SDR16C5,
SEC14L1, SEC14L2, SEC61G, SECTM1, SELENOH, SELENOK, SELENOP, SELENOW, SEMA4C, SEMA6B, SENP7, SERF2, SERPINA10, SERPINB5, SERTAD1, SESN3, SF3B6, SFT2D3, SH3BGRL2, SH3BGRL3, SHE, SHISA5, SHPK, SHQ1, SIAE,
SIGLEC15, SIGLEC16, SIGLEC6, SIRT2, SIVA1, SIX4, SKA2, SKA3, SLAMF7, SLC10A3, SLC13A5, SLC25A29, SLC25A39, SLC28A2, SLC37A2, SLC38A1, SLC39A1, SLC39A4, SLC44A2, SLC50A1, SLC51A, SLC52A3, SLC6A8, SLC7A8, SLFN12,
SLFN13, SLFN5, SLIRP, SLPI, SMARCA4, SMARCD2, SMIM10, SMIM22, SMIM24, SMIM26, SMIM29, SMIM31, SMUG1, SNAI1, SNAI2, SNRPC, SNRPD2, SNRPG, SNRPN, SNU13, SNUPN, SNX16, SOX2, SOX9, SP140L,
SPAG4, SPANXA1, SPANXA2, SPANXB1, SPATA2, SPCS3, SPDYE10, SPG21, SPINK5, SPINT1, SPOUT1, SPPL2A, SPTSSA, SRD5A1, SRMS, SRP14, SRPRB, SRPX2, SS18L2, SSR2, SSR4, ST14, STAP2, STARD10, STING1,
STK17B, STMN1, STOM, STOML2, SULT1C4, SUMO2, SUPT4H1, SURF1, SURF2, SYCE1, SYCE1L, SYCP2, SYK, SYNE3, SYNPO2L, SYTL2, SYVN1, SZT2, TACSTD2, TAF12, TAF2, TAF7, TAGLN, TAGLN2, TBCC,
TCIM, TDP1, TEKT2, TENT5C, TEP1, TERF2, TEX15, TEX30, TGFA, THAP10, TIFA, TIGD7, TIMM8A, TIMM8B, TIMP1, TK1, TLE3, TLK2, TLR4, TLR7, TM7SF2, TMA7, TMC1, TMC6, TMED1,
TMEM126B, TMEM130, TMEM134, TMEM141, TMEM154, TMEM156, TMEM222, TMEM231, TMEM25, TMEM258, TMEM265, TMEM266, TMEM59, TMEM8B, TMEM9, TMPRSS11E, TMPRSS13, TMPRSS4, TMSB10, TMSB4X, TNFAIP8L2-SCNM1, TNFRSF10D, TNFRSF12A, TNFRSF1B, TNNI3,
TOMM34, TOMM5, TONSL, TOX4, TP53RK, TPD52L2, TPGS1, TPI1, TPRN, TRAF1, TRAF4, TRAF7, TRAPPC2L, TRAPPC3, TRAPPC4, TRIB2, TRIM61, TRMT112, TSEN54, TSGA13, TSLIG2, TSPAN1, TSPAN5, TSPO, TSPYL2,
TSTD1, TTC36, TUBA1A, TUBA1C, TUBA4A, TUSC2, TXNIP, TXNL4B, U2AF1, UBALD2, UBB, UBC, UBD, UBE2C, UBE2J2, UBE2S, UBL5, UBL7, UBXN11, UCHL3, ULBP2, ULK2, UNC93B1, UQCC4, UQCC5,
UQCR11, UQCRB, UQCRH, UQCRQ, UROD, USP11, USP44, UTP3, UXT, VCX, VKORC1, VPS28, VPS37B, VPS72, WBP2, WDR45, WDR54, WDR74, WDR83OS, WDR90, WDR91, WFDC2, WLS, WNK4, WNT10A,
WNT2B, WNT3, WNT9A, XAF1, XAGE1A, XPNPEP3, YIF1A, YIF1B, YIPF3, YIPF4, YRDC, YY1AP1, ZBP1, ZCCHC4, ZIK1, ZIM3, ZMYND19, ZNF10, ZNF107, ZNF200, ZNF22, ZNF224, ZNF235, ZNF253, ZNF267,
ZNF273, ZNF280C, ZNF3, ZNF347, ZNF394, ZNF418, ZNF429, ZNF440, ZNF442, ZNF486, ZNF492, ZNF501, ZNF525, ZNF528, ZNF534, ZNF544, ZNF554, ZNF556, ZNF567, ZNF570, ZNF584, ZNF593, ZNF593OS, ZNF595, ZNF600,
ZNF610, ZNF615, ZNF630, ZNF641, ZNF649, ZNF676, ZNF677, ZNF681, ZNF684, ZNF69, ZNF695, ZNF701, ZNF718, ZNF727, ZNF789, ZNF793, ZNF8, ZNF813, ZNF836, ZNF841, ZNF843, ZNF844, ZNF875, ZNF92, ZNF93,
ZNRD2, ZSCAN18

Down-regulated or lower (1733):
A1CF, AARS1, AARSD1, AASS, ABCA3, ABCB7, ABCC1, ABCC2, ABCC3, ABCC4, ABCD3, ABCG2, ABHD17C, ABHD2, ABI1, ABLIM1, ACAA2, ACAD11, ACADSB, ACBD3, ACBD6, ACCS, ACER3, ACLY, ACO1,
ACOT13, ACSL3, ACTG1, ACTN4, ACTR2, ACTR3, ACVR2B, ADA, ADAM10, ADAM17, ADAM23, ADAP2, ADCK1, ADCY6, ADD2, ADGRG6, ADGRL2, ADNP, ADSS2, AFG1L, AGAP1, AGFG1, AGGF1, AGMAT, AGPAT3,
AGPAT5, AGTPBP1, AGXT, AHCTF1, AHI1, AIFM1, AIFM2, AK1, AKAP12, AKAP13, AKAP7, AKR1B10, AKR1C1, AKR1C2, AKR1C3, AKT3, ALCAM, ALDH1A1, ALDH1B1, ALDH2, ALDH3A1, ALDH3A2, ALDH3B1, ALDH5A1, ALG10B,
ALPK2, AMFR, AMIGO2, ANAPC16, ANAPC7, ANKHD1, ANKIB1, ANKRD11, ANKRD13D, ANKRD18A, ANKRD18B, ANKRD33B, ANKRD6, ANKS1A, ANO6, ANP32A, ANP32B, ANP32E, ANXA11, ANXA4, ANXA6, ANXA8L1, AP1S3, AP2A2, AP3B1,
AP3D1, AP3M1, APBA2, APBB2, APOL2, APP, APPL2, AQP11, ARB2A, AREG, ARHGAP12, ARHGAP18, ARHGAP21, ARHGAP22, ARHGAP35, ARHGAP42, ARHGEF10, ARHGEF11, ARHGEF28, ARHGEF40, ARID1B, ARID4A, ARID4B, ARIH1, ARL13B,
ARL2BP, ARL4A, ARL4C, ARRB1, ARSD, ARSL, ARV1, ASAP1, ASCC1, ASCC3, ASH1L, ASNS, ASPH, ASPM, ASRGL1, ASTN2, ATF4, ATF6, ATG5, ATOH8, ATP10A, ATP1B1, ATP1B3, ATP2A2, ATP2B1,
ATP6AP2, ATP6V1A, ATP8B2, ATP8B3, ATP9A, ATRN, ATRX, ATXN10, ATXN7L1, AURKA, AVEN, B3GALNT2, B3GAT2, B4GALNT1, B4GALT1, B4GALT5, B4GALT6, B9D1, BABAM2, BACE2, BACH2, BAG2, BAIAP2L2, BAMBI, BASP1,
BATF3, BAX, BAZ1B, BBS4, BBX, BCAT1, BCL11B, BCL2, BCLAF1, BCO1, BEND6, BEND7, BEX3, BIN1, BIRC6, BLMH, BLOC1S2, BLVRA, BMERB1, BMPR1B, BMPR2, BMS1, BPNT1, BPTF, BRCC3,
BRD7, BRSK2, BRWD1, BRWD3, BTAF1, BTBD9, BTRC, C12orf75, C1GALT1C1, C1orf115, C1QBP, C2CD2, C2orf15, C2orf72, C3, C5AR1, C6orf120, C6orf132, CA12, CA2, CA8, CAAP1, CABIN1, CABLES1, CACNA1A,
CACNA2D1, CALCOCO2, CALD1, CALU, CAMK1, CAMSAP2, CANX, CAPN12, CAPN2, CAPRIN1, CARD8, CARNMT1, CARS1, CASP8AP2, CASR, CAVIN2, CBX1, CCAR1, CCDC146, CCDC149, CCDC190, CCDC191, CCDC34, CCDC43, CCDC47,
CCDC50, CCDC85C, CCDC88A, CCDC91, CCN5, CCNY, CCPG1, CD44, CD46, CD47, CD99L2, CDC27, CDC42BPA, CDC42BPB, CDC42SE1, CDH17, CDIN1, CDK5RAP2, CDK6, CEACAM6, CEMIP2, CENPF, CEP170, CEP290, CEP350,
CEP55, CEP63, CEP83, CERK, CES2, CFAP251, CFDP1, CHAF1A, CHCHD3, CHD1, CHD1L, CHD9, CHDH, CHLSN, CHML, CHN1, CHORDC1, CHRAC1, CHRFAM7A, CHST11, CHSY1, CHURC1-FNTB, CIMAP1B, CKAP4, CKAP5,
CLASP2, CLCN4, CLDN1, CLDN2, CLEC2D, CLK3, CLMN, CLMP, CLU, CLVS1, CLYBL, CMIP, CMSS1, CNKSR2, CNN3, CNNM2, CNOT2, CNOT6L, CNOT7, CNTN1, CNTNAP3B, COBL, COCH, COL12A1, COL18A1,
COL27A1, COL4A1, COL4A2, COL5A2, COL7A1, COLGALT1, COMTD1, COPB1, CORIN, CORO1C, COX11, COX15, CPE, CPEB4, CPLX2, CPNE2, CPNE8, CPPED1, CPSF2, CPVL, CRB1, CREB3L2, CREBL2, CRIM1, CRTAP,
CSGALNACT1, CSNK1G3, CSNK2A2, CSTA, CTBP2, CTBS, CTCF, CTIF, CTNNB1, CTPS2, CTSL, CUEDC1, CUL3, CWC25, CWC27, CXCL5, CXXC1, CYFIP1, CYFIP2, CYP24A1, CYP4F11, CYP4F3, DAG1, DAND5, DARS2,
DBN1, DCAF6, DCBLD2, DCDC2, DCP1A, DDC, DDIT4, DDX1, DDX18, DDX3Y, DDX46, DDX50, DDX56, DDX59, DEGS2, DELE1, DENND1B, DENND4C, DENND5B, DENR, DERA, DGKG, DGLUCY, DHFR2, DHRSX,
DHX33, DHX9, DICER1, DIO2, DIP2C, DKK1, DLX6, DNAJC1, DNAJC10, DNAJC22, DNAJC3, DNAJC5, DNAJC9, DNM1, DNMT1, DOCK1, DOCK10, DOCK4, DOCK5, DPH6, DPY19L1, DPYSL2, DSG2, DST, DTD1,
DTL, DTNBP1, DTX4, DUSP12, DUSP16, DYRK4, DZIP1, DZIP3, EARS2, ECHDC1, ECI2, ECPAS, ECT2, EDARADD, EDN1, EEA1, EEIG2, EFL1, EFNA2, EFNA5, EGFR, EGLN1, EHBP1, EI24, EIF1AY,
EIF2S3, EIF3A, EIF3L, EIF4B, EIF4E3, EIF4G3, EIF5B, ELOVL2, ELOVL6, ELP4, EMB, EML1, EMP2, ENAH, ENOX2, EP300, EP400, EPAS1, EPB41L1, EPB41L2, EPDR1, EPHB2, EPPK1, EPRS1, ERBIN,
ERC1, EREG, ERGIC1, ERGIC2, ERICH1, ERICH5, ERLEC1, ERLIN1, ERMP1, ERP44, ESAM, ESF1, ETNK1, ETV6, EVA1C, EXOC2, EXOC6, EXOC6B, EXT1, EXT2, EZR, F2R, F2RL1, F5, FAF1,
FAM107A, FAM107B, FAM114A1, FAM120A, FAM124A, FAM168A, FAM171A1, FAM184B, FAM204A, FAM20B, FAM219A, FAM53B, FAM81A, FAM89A, FARSB, FAT1, FBXO17, FBXO25, FBXO7, FCHSD2, FEM1C, FEZ2, FGF12, FGF13, FGF23,
FGFR1, FJX1, FKBP14, FKBP5, FLVCR1, FMNL1, FMNL2, FNBP4, FNDC3B, FNIP2, FOXC2, FOXL2, FRA10AC1, FRMD3, FSAF1, FSTL1, FSTL4, FUBP1, FUCA2, FXYD2, FYB1, FZD2, FZD5, FZD8, GABRA5,
GABRB3, GAL3ST1, GALNT1, GALNT10, GALNT15, GALNT18, GALNT2, GARS1, GBE1, GCFC2, GCLC, GCLM, GCNT3, GDE1, GDI2, GDPD1, GEMIN7, GFOD1, GFPT1, GGACT, GGNBP2, GGT1, GINM1, GJA1, GKAP1,
GLI2, GLIS3, GLRX3, GLS2, GMPS, GNAL, GNAQ, GNB4, GNG11, GNG12, GNPAT, GNPDA1, GNS, GOLGA1, GOLGA4, GOLGA8A, GOLIM4, GOLM2, GOPC, GPATCH1, GPATCH8, GPC1, GPC6, GPD2, GPHN,
GPM6B, GPR107, GPRIN2, GPRIN3, GPX2, GPX8, GRAMD1B, GRB10, GRB14, GRIP2, GRK3, GRK5, GSK3B, GSPT1, GSPT2, GSR, GTF2E1, GTF2F2, GTF2I, GTF3C1, GTPBP4, GTPBP6, GULP1, GXYLT1, H4C15,
HACD1, HACD2, HAS2, HAUS6, HAVCR1, HDAC4, HDDC2, HDGFL3, HDLBP, HEATR1, HECW1, HEG1, HEPACAM, HERC1, HERC2, HEXB, HEYL, HFE, HGD, HGSNAT, HHIPL2, HIF3A, HIVEP3, HJURP, HKDC1,
HMGB3, HMGXB4, HNF1A, HNRNPA1, HNRNPA2B1, HNRNPA3, HNRNPD, HNRNPH1, HNRNPH3, HNRNPM, HNRNPR, HNRNPU, HOMER2, HOXA1, HOXA10, HOXA13, HOXA3, HOXA4, HOXA5, HOXB3, HOXB6, HOXB7, HOXB8, HOXB9, HOXC8,
HOXC9, HOXD10, HOXD8, HP1BP3, HPGD, HPS5, HS2ST1, HS6ST2, HSP90AB1, HSP90B1, HSPA12A, HSPA5, HSPA9, HSPD1, HTATIP2, HUWE1, IAH1, IARS2, IBA57, IBTK, ICA1, ID3, IDE, IFT122, IFT54,
IFT74, IFT80, IFT81, IGF2BP1, IGF2R, IGFBP3, IGFBP4, IGFBPL1, IGSF3, IKBIP, IKZF4, IL1R1, IL1R2, INA, INHBB, INSL4, INSR, INTS7, IPO11, IPO7, IQCE, IQGAP2, IQSEC1, IRF2BPL, IRS2,
IRX2, ITFG1, ITGA2, ITGA6, ITGB1, ITGB5, ITPK1, ITPR2, ITSN2, IWS1, JAG1, JAK1, JAKMIP3, JDP2, JMJD1C, JMJD4, KAT2B, KAT6A, KAT6B, KATNAL2, KBTBD11, KCNJ3, KCNMA1, KCNN4, KCTD1,
KCTD15, KCTD20, KCTD3, KDM4C, KDM5A, KIAA0319, KIAA0408, KIAA0586, KIAA0825, KIAA0930, KIAA1549, KIAA1549L, KIAA1586, KIF11, KIF13A, KIF13B, KIF14, KIF16B, KIF18B, KIF20B, KIF21A, KIF21B, KIF3A, KIF3C, KIF5B,
KIFBP, KIRREL1, KLF13, KLF6, KLF7, KLHL4, KMO, KPNA3, KPNB1, KRT81, KRT85, KTN1, KYNU, LACTB, LAMB1, LAMC1, LAMC3, LARP1, LARP4B, LASP1, LATS1, LBR, LCMT2, LCOR, LDHA,
LDHD, LDLRAD2, LDLRAD3, LENG9, LEO1, LGALS8, LGR4, LGSN, LHFPL2, LHX2, LIAT1, LIMCH1, LIMD1, LIN28B, LIN7A, LINGO1, LITAF, LMAN1, LMBR1, LMF1, LNX1, LONP2, LONRF1, LOXL2, LPAR1,
LPAR4, LPCAT1, LPGAT1, LPIN3, LRCH1, LRIG1, LRP3, LRP5, LRP6, LRP8, LRRC14, LRRC37A3, LRRC46, LRRC4C, LRRC69, LRRFIP1, LRRK2, LSM14A, LTBP1, LTBP3, LTV1, LYPD4, LYRM2, MACC1, MACROH2A2,
MAFF, MAGI3, MAGT1, MAN2A1, MANEA, MAP1B, MAP3K14, MAP3K20, MAP3K21, MAP3K5, MAP4, MAP7, MAPK6, MAPKAP1, MARCHF8, MARF1, MARVELD2, MAST4, MATN2, MAVS, MBD4, MCM6, MCM8, MCM9, MCTP1,
MDM2, MDM4, MDN1, MED13L, MEGF9, MELK, METAP2, MFHAS1, MGAT5, MGLL, MGST1, MIA3, MIB1, MICU1, MICU3, MIDEAS, MIXL1, MKI67, MKKS, MLLT11, MLPH, MMP1, MMP2, MMP24, MMP24OS,
MNAT1, MNX1, MOCOS, MOGAT3, MORC4, MPG, MRAS, MRNIP, MRPS10, MRPS16, MSANTD3, MSH3, MSI1, MSN, MSR1, MSRA, MSRB3, MSX2, MTA2, MTARC2, MTCH2, MTCL1, MTDH, MTG1, MTHFD1,
MTIF2, MTPAP, MTR, MTUS1, MUC13, MUC5AC, MUC5B, MUSK, MYADM, MYC, MYO15A, MYO15B, MYO18A, MYO1B, MYO1E, MYOF, NAA15, NAALADL2, NADSYN1, NAP1L1, NAP1L2, NAP1L4, NARS1, NAT10, NAT8,
NAV2, NCK2, NCKAP5, NCOA1, NCOA2, NCOA3, NCOA7, NCOR1, NCOR2, NDUFA9, NDUFAF2, NDUFAF5, NDUFV3, NEDD4L, NEDD9, NEFL, NEIL3, NEMF, NEO1, NEUROD1, NEUROD2, NFE2L2, NFE2L3, NFIB, NFIX,
NHLRC2, NHS, NIBAN1, NID1, NIN, NINL, NIPA1, NIPSNAP2, NIT2, NKD2, NKX6-2, NLN, NLRP2, NME7, NMT1, NMT2, NNMT, NOCT, NOL10, NOL9, NOMO1, NOMO2, NOP58, NOSTRIN, NOTCH3,
NPAS2, NPM1, NQO1, NR0B1, NR1H3, NR3C1, NRCAM, NRDC, NSD1, NSUN3, NT5DC1, NT5DC3, NT5E, NTNG2, NTPCR, NTS, NUAK1, NUBPL, NUCB1, NUCB2, NUCKS1, NUP153, NUP35, NUTF2, ODR4,
OGA, OLFM1, OLFML3, OPHN1, OPN3, OSBPL1A, OSGIN2, OSMR, OXA1L, P4HA2, PACC1, PACSIN2, PAFAH1B1, PALD1, PALLD, PALS1, PANX2, PAPPA, PAPSS2, PAQR5, PAQR7, PAQR9, PARD3, PARD6B, PARG,
PARP1, PARVA, PARVB, PAWR, PAX7, PBRM1, PBX1, PCDH17, PCDH9, PCDHA3, PCDHA5, PCDHA6, PCDHB16, PCGF5, PCM1, PCMT1, PCNT, PCNX2, PCOLCE2, PCSK6, PCYOX1, PDCD6IP, PDE10A, PDE12, PDE1C,
PDE3A, PDE4B, PDE4D, PDGFD, PDGFRL, PDHA1, PDHX, PDIA4, PDIA6, PDK4, PDLIM5, PDPK1, PDSS2, PDZD8, PECR, PELP1, PFAS, PFKFB3, PFKP, PGAP4, PGM3, PHACTR1, PHF14, PHF2, PHF20,
PHF20L1, PHF3, PHGDH, PHKA1, PHKB, PHLDA3, PHLDB2, PIAS2, PIGBOS1, PIGK, PIGO, PIGX, PIK3C2A, PIK3CB, PIR, PITPNA, PITRM1, PJA2, PKIB, PKIG, PKP4, PLA2G4A, PLAA, PLAGL1, PLBD2,
PLCB4, PLEKHA3, PLEKHA6, PLOD1, PLOD2, PLPP3, PLS3, PLXNA2, PLXND1, PM20D1, PM20D2, PMEPA1, PNISR, PNN, POGLUT3, POLK, POLR1B, POLR3G, PON2, POPDC3, POTEF, PPARG, PPARGC1A, PPFIBP1, PPFIBP2,
PPIL6, PPM1H, PPM1K, PPM1N, PPP1R15B, PPP1R9A, PPP2R2C, PPP2R3C, PPP2R5A, PPP2R5E, PPP3CA, PPP3CB, PRAME, PRCP, PREX1, PRG2, PRICKLE3, PRKAR2A, PRKCA, PRKCE, PRKCQ, PRKD2, PRKDC, PRKX, PRNP,
PROC, PROS1, PRP4K, PRPF38B, PRRC2C, PRXL2A, PRXL2C, PSAT1, PSD3, PSEN2, PSIP1, PSMD1, PSMD14, PSMD7, PSMG1, PSPH, PTBP3, PTER, PTGES3, PTGFRN, PTGIR, PTGR1, PTK2, PTMA, PTP4A1,
PTP4A2, PTPN11, PTPN14, PTPN21, PTPN3, PTPN4, PTPRA, PTPRF, PTPRG, PTPRJ, PTPRM, PTPRS, PWP1, PXMP2, QKI, QPCT, QRSL1, QSER1, R3HCC1L, RAB10, RAB11FIP1, RAB11FIP2, RAB11FIP3, RAB13, RAB27B,
RAB31, RAB33B, RAB3GAP1, RAB3GAP2, RABEP1, RAD50, RAD51D, RAD54L2, RAI14, RAPGEF1, RAPGEF4, RARS1, RASGEF1B, RASL11A, RASSF10, RASSF2, RASSF3, RBFOX3, RBL1, RBM15, RBM17, RBM24, RBM3, RBM39, RBM41,
RBM47, RBM6, RBMS1, RBMX, RCN1, RDX, RECK, RECQL, RERG, RFLNB, RGPD6, RGPD8, RGS17, RHOBTB1, RHOQ, RHOT1, RHOXF2, RHPN2, RIC3, RIMKLB, RIN3, RIOX2, RMDN2, RNASE3, RNASEL,
RNF122, RNF168, RNF20, RNF213, RNF216, RNF24, RNF43, RNGTT, RO60, ROBO1, ROCK1, ROCK2, RORA, RPGR, RPL22L1, RPL27A, RPN2, RPRD2, RPS6, RPS6KA3, RPS6KA6, RPS6KC1, RRAGD, RRBP1, RSKR,
RSPO3, RSRC1, RSU1, RTL5, RTL6, RTN4, RTN4IP1, RTN4RL2, RUFY1, RUNX3, RXRA, SALL4, SAMD12, SAMD3, SCAF8, SCAPER, SCARB1, SCCPDH, SCD, SCFD2, SCG2, SCIN, SCLY, SCN7A, SCN9A,
SCRN1, SCRN3, SEC23IP, SEC63, SEL1L, SEL1L3, SEMA3C, SEMA4D, SEPTIN10, SEPTIN9, SERAC1, SERBP1, SERINC3, SERPINB1, SERPINE1, SERPINE2, SESN1, SETD2, SETD3, SETD7, SFMBT2, SFPQ, SFRP1, SFTPA2, SFXN3,
SGK3, SGMS1, SGO1, SGPL1, SH2D3A, SH2D4A, SH3BP5, SH3KBP1, SH3PXD2B, SHANK1, SHB, SHH, SHISA2, SHLD2, SHTN1, SIL1, SIPA1L1, SIPA1L2, SIRPA, SLC10A4, SLC15A3, SLC16A1, SLC16A2, SLC16A4, SLC16A6,
SLC16A9, SLC17A3, SLC17A8, SLC19A1, SLC1A4, SLC22A3, SLC23A1, SLC25A13, SLC25A37, SLC25A45, SLC26A2, SLC26A4, SLC27A2, SLC2A13, SLC30A1, SLC30A10, SLC30A7, SLC35B4, SLC35F3, SLC35G1, SLC35G2, SLC38A1, SLC38A10, SLC39A10, SLC41A2,
SLC44A1, SLC46A3, SLC4A1, SLC4A4, SLC4A5, SLC6A15, SLC6A6, SLC7A1, SLC7A11, SLC7A5, SLC7A7, SLC9A2, SLCO1B3, SLITRK5, SLK, SLMAP, SLTM, SMAD2, SMAD6, SMAD7, SMAP1, SMARCA1, SMARCA2, SMARCC1, SMARCD3,
SMARCE1, SMC1A, SMC3, SMC4, SMIM44, SMOC1, SMOX, SND1, SNF8, SNORC, SNX10, SNX24, SNX9, SOAT2, SOBP, SOCS6, SOX11, SOX12, SP100, SPAG9, SPART, SPATA17, SPATA6, SPIDR, SPIRE1,
SPNS1, SPOP, SPX, SQSTM1, SRC, SREK1, SRFBP1, SRGAP1, SRGN, SRPK2, SRPRA, SRRM1, SRSF1, SRSF9, SRXN1, SSH1, ST3GAL1, ST3GAL5, ST6GAL2, STAG2, STC2, STEAP2, STEAP3, STIM1, STK24,
STK32B, STK39, STRADB, STRBP, STT3B, STX2, SUCLG2, SULF2, SUPT3H, SUSD1, SWAP70, SYCP2L, SYNCRIP, SYNGR1, SYNM, SYNPO, SYT13, SYT6, TACC2, TAF1B, TAF3, TAFA5, TANGO6, TAOK3, TARS1,
TASOR2, TATDN3, TBC1D1, TBC1D16, TBC1D22A, TBC1D5, TBL1X, TBX18, TBX3, TCAF1, TCEAL9, TCERG1, TCF12, TCF7L2, TCHP, TCTN3, TDO2, TDRD1, TEAD1, TENM3, TESC, TET1, TFAP2A, TFCP2L1, TFIP11,
TFPI2, TGFB1, TGFB2, TGFBI, TGFBR2, TGM2, THAP3, THBD, THNSL1, THOC2, THSD4, THSD7A, TINAG, TKT, TLCD4, TLE1, TLK1, TLN1, TLN2, TLR6, TM4SF18, TM4SF20, TM4SF4, TM9SF2, TM9SF3,
TM9SF4, TMBIM4, TMC5, TMED4, TMEM106B, TMEM131, TMEM140, TMEM164, TMEM181, TMEM185B, TMEM33, TMEM37, TMEM92, TMLHE, TMPRSS4, TMX3, TNFRSF25, TNPO1, TNRC6A, TNRC6B, TNS3, TNS4, TNXB, TOP2A, TOP2B,
TOR4A, TOX3, TP53, TPD52, TPM1, TPM2, TPM4, TPR, TPSG1, TRAM1, TRIM16, TRIM44, TRIM59, TRIM9, TRIML2, TRIO, TRIP11, TRIP12, TRNP1, TRPA1, TRPC6, TRPV1, TSPAN14, TSPYL1, TTC13,
TTC19, TTC3, TTC39B, TTL, TTLL10, TUB, TUBB, TUBGCP3, TUBGCP5, TULP4, TUSC3, TUT4, TVP23C-CDRT4, TWIST1, TXNL1, TXNRD1, TYSND1, TYW1, TYW1B, UACA, UBA2, UBASH3B, UBE2E2, UBE2Q2, UBE2R2,
UBL4A, UBLCP1, UBXN2B, UCHL1, UFL1, UGDH, UGGT1, UGT1A1, UGT1A10, UGT1A6, UGT1A9, UNC5D, UPF2, UPK1B, UQCRC2, URI1, USH1C, USO1, USP28, USP34, USP40, USP42, USP47, USP48, USP7,
USP9X, UTP20, UTRN, UVRAG, UXS1, VAPA, VAV2, VCAN, VCL, VCP, VEZT, VIL1, VIM, VKORC1L1, VLDLR, VPS36, VPS41, VPS54, VWA8, WAC, WASHC2C, WASHC5, WBP4, WDR41, WDR7,
WDR70, WIPF3, WNK1, WTAP, WWC1, WWC2, WWC3, WWP1, XBP1, XIAP, XPC, XPOT, XPR1, XRCC4, XRCC5, XRRA1, XXYLT1, YARS1, YIPF2, YME1L1, YWHAE, ZBED3, ZBTB20, ZBTB38, ZBTB7C,
ZC3H11A, ZC3H7A, ZC3HAV1, ZDHHC9, ZEB1, ZFP36L1, ZFR, ZFYVE9, ZMIZ1, ZMYM4, ZMYND11, ZMYND8, ZNF146, ZNF219, ZNF25, ZNF280B, ZNF302, ZNF32, ZNF33A, ZNF37A, ZNF417, ZNF438, ZNF493, ZNF557, ZNF609,
ZNF618, ZNF638, ZNF704, ZNF711, ZNF891, ZNG1F, ZNHIT6, ZPR1
